Organism: Homo sapiens
Source: Harmonizome dataset DeepCoverMOA Drug Mechanisms of Action
Set type: drug perturbation
Association: gene-small molecule associations by differential expression of gene following small molecule perturbation
Measurement: protein expression by mass spectrometry

High expression (98):
- CCDC15 (coiled-coil domain containing 15)
- CAPN6 (calpain 6)
- ANKS6 (ankyrin repeat and sterile alpha motif domain containing 6)
- METTL26 (methyltransferase like 26)
- PLEKHH2 (pleckstrin homology, MyTH4 and FERM domain containing H2)
- RPE (ribulose-5-phosphate-3-epimerase)
- GATC (glutamyl-tRNA amidotransferase subunit C)
- SMIM19 (small integral membrane protein 19)
- PLA2G12A (phospholipase A2 group XIIA)
- ABCC9 (ATP binding cassette subfamily C member 9)
- KIAA1586 (KIAA1586)
- COX19 (cytochrome c oxidase assembly factor COX19)
- MEX3C (mex-3 RNA binding family member C)
- LMO4 (LIM domain only 4)
- NDEL1 (nudE neurodevelopment protein 1 like 1)
- ZNF587 (zinc finger protein 587)
- FAM110A (family with sequence similarity 110 member A)
- CAPZB (capping actin protein of muscle Z-line subunit beta)
- RNF126 (ring finger protein 126)
- CEP152 (centrosomal protein 152)
- CABLES1 (Cdk5 and Abl enzyme substrate 1)
- FUBP1 (far upstream element binding protein 1)
- SLC38A12 (solute carrier family 38 member 12)
- DUSP5 (dual specificity phosphatase 5)
- ARL6IP6 (ARF like GTPase 6 interacting protein 6)
- DOLK (dolichol kinase)
- TANK (TRAF family member associated NFKB activator)
- POLR3K (RNA polymerase III subunit K)
- GKAP1 (G kinase anchoring protein 1)
- PLA2G4B (phospholipase A2 group IVB)
- TMPPE (transmembrane protein with metallophosphoesterase domain)
- METTL22 (methyltransferase 22, Kin17 lysine)
- PARP16 (poly(ADP-ribose) polymerase family member 16)
- ZNF618 (zinc finger protein 618)
- ZDHHC12 (zDHHC palmitoyltransferase 12)
- ALMS1 (ALMS1 centrosome and basal body associated protein)
- AKT1S1 (AKT1 substrate 1)
- ZNF480 (zinc finger protein 480)
- YAP1 (Yes1 associated transcriptional regulator)
- NFU1 (NFU1 iron-sulfur cluster scaffold)
- POMT2 (protein O-mannosyltransferase 2)
- S100A5 (S100 calcium binding protein A5)
- CD58 (CD58 molecule)
- CFAP58 (cilia and flagella associated protein 58)
- MBP (myelin basic protein)
- COL5A1 (collagen type V alpha 1 chain)
- ZWINT (ZW10 interacting kinetochore protein)
- CLTA (clathrin light chain A)
- SYNE1 (spectrin repeat containing nuclear envelope protein 1)
- ANKRD10 (ankyrin repeat domain 10)
- MPZL2 (myelin protein zero like 2)
- DOHH (deoxyhypusine hydroxylase)
- MAP2K5 (mitogen-activated protein kinase kinase 5)
- BLOC1S3 (biogenesis of lysosomal organelles complex 1 subunit 3)
- ATXN1L (ataxin 1 like)
- MIGA2 (mitoguardin 2)
- SRCIN1 (SRC kinase signaling inhibitor 1)
- CLTB (clathrin light chain B)
- CSNK1G3 (casein kinase 1 gamma 3)
- SH3BP2 (SH3 domain binding protein 2)
- UBE2E2 (ubiquitin conjugating enzyme E2 E2)
- ALKBH7 (alkB homolog 7, RNA demethylase)
- SGCB (sarcoglycan beta)
- SH2B3 (SH2B adaptor protein 3)
- CRPPA (CDP-L-ribitol pyrophosphorylase A)
- MSX1 (msh homeobox 1)
- UBE2G1 (ubiquitin conjugating enzyme E2 G1)
- ZNF724 (zinc finger protein 724)
- BAG3 (BAG cochaperone 3)
- ZFP37 (ZFP37 zinc finger protein)
- ENOX2 (ecto-NOX disulfide-thiol exchanger 2)
- SYNGR2 (synaptogyrin 2)
- OGFOD2 (2-oxoglutarate and iron dependent oxygenase domain containing 2)
- RAMAC (RNA guanine-7 methyltransferase activating subunit)
- DIABLO (diablo IAP-binding mitochondrial protein)
- ATP7B (ATPase copper transporting beta)
- SNRNP35 (small nuclear ribonucleoprotein U11/U12 subunit 35)
- CES2 (carboxylesterase 2)
- SKA3 (spindle and kinetochore associated complex subunit 3)
- ANAPC11 (anaphase promoting complex subunit 11)
- POLR2I (RNA polymerase II subunit I)
- ZNF165 (zinc finger protein 165)
- IKBKG (inhibitor of nuclear factor kappa B kinase regulatory subunit gamma)
- PIGX (phosphatidylinositol glycan anchor biosynthesis class X)
- ARG2 (arginase 2)
- WSB1 (WD repeat and SOCS box containing 1)
- ATMIN (ATM interactor)
- XTBD1 (XRN2 binding domain containing 1)
- SELENOW (selenoprotein W)
- OSTF1 (osteoclast stimulating factor 1)
- ZNF611 (zinc finger protein 611)
- BRD7 (bromodomain containing 7)
- TMEM106C (transmembrane protein 106C)
- NUP62 (nucleoporin 62)
- ZNF503 (zinc finger protein 503)
- CHCHD4 (coiled-coil-helix-coiled-coil-helix domain containing 4)
- AP4S1 (adaptor related protein complex 4 subunit sigma 1)
- CMC2 (C-X9-C motif containing 2)

Low expression (100):
VAV1, TTLL4, SMIM26, CCDC158, MLLT6, ELK1, FBXL15, ZFP30, PIP4P2, SELENOI, JPT1, DENND3, PIP, TIMM8A, RAC2, KIAA0232, HYCC2, JMJD8, PSPH, YIF1B, RNPEPL1, UPF3A, YPEL5, ZNF805, KHK,
SLC25A15, ZNF776, HS6ST1, RMI2, PAFAH1B2, ZNF484, EME1, FAM53C, S100A2, ZNF320, SPCS1, TM7SF3, HLA-F, PLAAT3, FGF19, PLAUR, ST6GAL1, PHF1, NLRX1, ORMDL1, PRSS8, TMSB10, IGFBP5, ENTPD2, SNRPD1,
KCNAB1, CNOT7, PBX3, SLC25A23, ALKBH5, CIC, MCOLN3, ZNF707, PIK3AP1, HOMER1, ATP2C2, ZNF431, PPP2R3A, ZNF627, NEIL1, NABP1, C6orf132, TTC8, HEXIM1, SLC25A4, ASNSD1, BBS4, ACTR1B, RNFT2, MRPL30,
KRAS, RPS23, DENND11, MT-ATP6, DICER1, ZNF496, TP53I11, CRADD, SLC29A2, NRP1, FGA, CLN3, PLA2G6, SIGMAR1, MIB2, DDX60L, PFDN1, FBXW5, CILK1, DCAF16, DCAF17, HACD1, HELQ, ADIRF, CENPO

Set: Vernakalant
Link: https://pubchem.ncbi.nlm.nih.gov/compound/9930049
